Organism: Homo sapiens
Source: Harmonizome dataset LINCS L1000 CMAP CRISPR Knockout Consensus Signatures
Set type: gene perturbation
Association: gene-gene associations by differential expression of gene A following perturbation of gene B
Measurement: gene expression by L1000 assay

Increased expression (250):
TMT1A CXCL14 C7 CST3 SORL1 S100A2 AQP3 IMPA2 HMGB3 ARID4A ID1 MGP SLPI FGFR3 KIF20A SPON1 SLC37A4 PLK1 RNPS1 CLU TSPYL5 HADHA IDH2 ID4 CETN2
RPA3 IL1R1 SLC3A1 AGR2 NR2F2 SFRP1 CCNB2 PXMP2 UBR7 CRIP2 NPTX2 WFDC2 OIP5 ICMT CDKN2C NR2F1 SPARCL1 CCL19 NETO2 LYZ CPB1 TBL1X MYH11 FXYD6 EMP2
PBX1 DEFB1 CHRDL1 COPS7A FBLN5 SERPINF1 RLIG1 NFIB FRZB NNMT SPA17 ADIRF S100A4 CPVL THYN1 DLGAP5 BIRC5 SPC25 TRAPPC4 CDCA4 MECOM DIXDC1 PLA2G2A CNN1 DDHD2
TACC3 DCPS CHKB ANPEP TACSTD2 NSDHL TXNDC9 HAT1 MATN2 KCND3 ELOVL6 NUSAP1 TNC GPC3 CBR3 DHRS2 ARL3 MLF1 ELK3 GPD1L TMEM187 AURKA PRKACB MS4A6A INPP5A
CD302 MRTFB MYO5C DBF4 KLHL23 SERPINA1 COL14A1 SETMAR ITGAE PID1 CDC20 CDCA3 UCP2 PIR DCXR SLC44A4 CLEC10A UNC119B DPYD GSTM3 RAB4A PSME1 FBLN1 RDH11 PCP4
GYG1 PARP2 PBK SCNN1A PLTP GET1 CDS1 SIDT2 GRAMD1C TAGLN PSD3 TBC1D9 LGALS13 MFAP4 SUB1 KAZN SKIC8 SHCBP1 GATM AKR7A2 FBXO21 CPE HOXC6 ADAMTS3 NAAA
TMEM106C ASF1B TMEM231 ACVR1B RNASEH2A PPARG PPP1CA NUCKS1 UGT2B28 FAM216A TDP1 FKBP10 TM4SF1 CAMKK2 CDH2 PIMREG ACTG2 TRIP13 CRIP1 PRKD3 PRPS2 SLC25A15 AKAP7 HOPX CDC7
ACAT1 SORD CTSH MPZL2 MT1E PPP1R3C SERPINA3 IFT46 PROM1 SLC4A4 GCHFR CDC42 PKM CDKN3 HSD11B1 TCF21 CBX5 NMU SIVA1 SRPRA LSM6 PSMD2 EMC9 PDLIM3 AKR1C2
PSCA NPY PSRC1 SEPTIN7 CIB1 PLN SOBP NDRG2 GALNT11 SOSTDC1 CCNA2 LTA4H ARB2A NTRK2 HMGB1 CEBPA IGF1 FAM171A1 C1R LOC283683 SHLD2 ATP6AP1 WNT5A TCEAL1 TSEN2
PYROXD1 CRTC3 DES CD93 NPC2 UBE2C ESPL1 TMSB15A EMD NEK2 LBR SERPINB6 F8 JPT1 PRC1 CYP1B1 GMDS SLC27A2 ELN PCSK1 HLA-DPA1 DGUOK CD320 SETD1B AMH

Decreased expression (250):
IFI27, ATF3, ADM, IFI6, CHAC1, IFI44L, IFIT3, MX1, GADD45A, RSAD2, PCNA, EGR1, DSP, CXCL10, CEMIP, CD55, CDKN1A, CEACAM1, IRS2, ISG15, HSPA6, PPP1R15A, UBE2L6, ZFP36, TRIM22,
ECM1, CXCL11, IFIT1, IRF7, SLC16A1, THBS2, TRIB3, IFI44, PMAIP1, COL11A1, AREG, DDIT3, WARS1, SCGB2A2, LGALS4, H2AC6, ISG20, IER5, MAFF, OAS2, CLEC2B, USP18, STC2, XAF1, SCD5,
DUSP5, RRAGD, IFIT2, GBP1, HSPB1, GREM1, KLF4, CXCL8, STAT1, SLC2A1, NT5E, HBEGF, XIC, MMP11, MX2, LY96, SCGB1D2, TLK2, PLIN2, NEAT1, RIGI, SSX1, MYO1B, KRT23, SERPINB2,
ZNF395, AIM2, RAI14, TAP1, SAT1, ZMAT3, TPST2, HERC6, IGF2R, TNFSF4, MAP1LC3B, EIF2S3, TIPARP, NVL, SHC1, RAPGEF2, LRRC15, ATF4, TUBB2A, MCL1, GJA1, LGALS3BP, FTH1, PSG5, KLF2,
PSMB9, SAMD9, TMEM140, KLF6, DKK1, NFIL3, COCH, ITGA6, SARS1, CMAHP, TRIP6, FOSB, SLC3A2, HMOX1, RPS27L, HSPA2, PIEZO2, MME, MVP, PPBP, PLAAT3, SIK1, EGR3, FRS2, RTCA,
IFIH1, MYRF, ARHGEF2, GPRC5A, DNAJB2, PTP4A1, POPDC3, KCNJ2, HBD, ZFAND5, RHBDF1, MCM2, PHLDA2, OAS3, INHBB, PPP2CB, HSPA5, CDH17, BAG3, AKAP12, IL32, RAB11FIP1, SLC5A6, MED13, PBX3,
CEBPG, NFE2L1, LIF, CHST11, SLC38A2, SCARB2, SUPV3L1, ASS1, CLIC5, GNA13, H2BC21, DNAJB9, HLA-B, GRB7, EIF5A, SLC30A1, TNFRSF10B, GPATCH8, VNN1, STX3, RASGRP3, ITGA3, IFITM1, PGGHG, IRF1,
CLDND1, SWAP70, JUNB, TNFRSF12A, KLHL24, JMJD6, PHLDA3, TNFRSF17, BIK, GDF15, IFI16, IRF9, CLDN7, EPHA2, FNDC3B, IFRD1, RCAN1, EPS8L2, HSPH1, AMOTL2, SLC39A14, EREG, GADD45B, ASNS, SP100,
GTPBP2, TGIF1, FABP4, FGF1, FOSL1, CRK, DEPP1, APOLD1, MDM2, AKT3, CD58, MXI1, TUFT1, PLA1A, MET, ABHD4, DCBLD2, RBCK1, NR4A2, OLFML2A, RGS16, NPC1, NFE2L3, RRAGC, ZKSCAN1,
PLOD2, TUBB2B, MPHOSPH8, IGF2BP3, ANKRD11, SQSTM1, CITED2, RHOH, CXCL13, BCL2A1, CASP10, ZNF665, H2BC5, SULF1, PSG6, LARP6, IVNS1ABP, SP110, ORC1, SMAD3, DDX60, JARID2, VEGFA, FXR1, SLC7A5

Gene list: AK9
adenylate kinase 9.  (NCBI Entrez Gene Database, 221264)
Link: https://ncbi.nlm.nih.gov/gene/221264
